# Spinocerebellar conventional ataxias underlying mechanisms, PMC4983618 (Table1)

Organism: Homo sapiens
Source: Enrichr library Table Mining of CRISPR Studies
Set type: hits from tables of published CRISPR screens

Genes (12):
AFG3L2, CCDC88C, EEF2, FGF14, ITPR1, KCNC3, KCND3, PDYN, PRKCG, SPTBN2, TGM6, TTBK2

Study: PMC4983618
